# LJP006 LNCAP 24H-PI-103-0.37

Organism: Homo sapiens
Source: Enrichr library LINCS L1000 Chem Pert
Set type: genes differentially expressed after treatment with a drug or compound
Resource: https://clue.io/

Up-regulated or higher (57):
ABCC4, ABHD2, ACSL5, AGTR1, AMACR, ANKRD36B, AREG, ATMIN, BCAM, CHI3L1, CLIC5, COMP, COQ8A, CSGALNACT1, CYFIP2, DNAJC12, DUSP4, EFNB2, EPHX2, FGFR4, GOLGA8A, GOLGA8B, GOLM1, H2AC6, HSD17B11,
IRS1, IRS2, ITGBL1, KLK2, KLK3, LAMA5, LAMB2, LGALS3BP, LGALS8, LXN, MXD4, NFATC3, NFKBIE, PCMTD2, PDGFD, PDLIM5, PMEPA1, PTN, RPL31, SF1, SFTPA2, SLC4A4, SORBS1, SPATA20, SPDEF,
STK38L, TIMP3, TM2D3, TM4SF1, TSPAN7, WT1, ZMIZ1

Down-regulated or lower (163):
ADM ANP32E APOBEC3B ASF1B ASPM ATAD2 AURKB BIRC5 BRCA1 BUB1 BUB1B CCDC86 CCNA2 CCNB2 CCNE2 CDC20 CDC25B CDC45 CDC6 CDCA3 CDCA4 CDCA8 CDK1 CDK2 CDKN3
CENPA CENPE CENPF CENPU CEP55 CHEK1 CHEK2 CKS1B CKS2 COTL1 DBF4 DDIT4 DEPDC1 DHRS2 DLGAP5 DONSON DTL EBP ECT2 EIF4EBP1 ELOVL6 ENO1 ENOPH1 ESPL1 EXO1
EZH2 FANCG FANCI FEN1 FOXM1 GINS1 GINS2 GINS4 GTSE1 H2AX H2AZ1 HELLS HJURP HMGB2 HMMR IGKC IGL KCNJ16 KIF11 KIF15 KIF18B KIF20A KIF23 KIF4A KPNA2
KRT7 LBR LIG1 LMNB1 LMNB2 LSM4 MAD2L1 MAGEA3 MCM10 MCM2 MCM3 MCM4 MCM5 MCM6 MCM7 MELK MICB MKI67 MYBL1 MYBL2 MYOF NCAPG NCAPG2 NCAPH NDC80
NEK2 NIBAN1 NQO1 NRGN NSD2 NUSAP1 OIP5 ORC6 PBK PCLAF PCNA PIK3R3 PLK1 PLK4 POLE2 PRC1 PSAT1 PSPH PTTG1 RAB11FIP1 RACGAP1 RAD51 RAD51AP1 RANBP1 RBBP8
RFC2 RFC3 RFC4 RFC5 RNASEH2A RRM1 RRM2 SCGB2A1 SHCBP1 SMC2 SMC4 SNX10 SPAG5 SPC25 STMN1 TACC3 TAGLN2 TDP1 TIMELESS TK1 TMPO TOP2A TPX2 TRIP13 TRMT5
TTK TUBB TUBB2A TUBG1 TYMS UBE2C UBE2S UCP2 VCAN VRK1 YKT6 ZWILCH ZWINT
